Organism: Rattus norvegicus
Source: Enrichr library DrugMatrix
Set type: genes differentially expressed in rat or human cells and tissues after a compound
Resource: https://ntp.niehs.nih.gov/drugmatrix/

Up-regulated or higher (299):
Fth1, Slc22a1, Slc7a12, Atp5po, Ehhadh, Fmo1, Oplah, Snrpel1, Arl6ip5, Vkorc1, Hspa8, Grn, Ednrb, Ube2b, Pgam1, P4hb, Exosc5, Timcc, Tgif1, Pck1, Slc25a10, Tceal8, Pdia3, Slc7a9, Tpm2,
Pts, Akr1a1, Gp2, Eef1b2, Ezr, Myh9, Retsat, Tagln, Fcgrt, Nat8f3, Spp2, Cd63, Mgat1, Psmc2, Dio1, Perp, Pigr, Rps6, Wls, Eif5, Adi1, Pyroxd2, Gamt, Ptgds, Dstn,
Rps15, Btf3, Ythdf3, Atf3, Dst, Herpud1, Npm1, Ifrd1, Plpp2, Rab11fip5, Tff3, Ppp1ca, Ibsp, Trim35, Ndel1, Gdi2, Acsm2, Acox1, Cdh1, Bri3, Atp5mc2, Cyp4f6, Ubl3, Rpl39, Crem,
Slc66a2, Slc2a2, Rab11a, Pebp1, Plpbp, Vamp2, Sypl1, Slc40a1, Uap1l1, Mrps35, Lama1, Lsr, Lamp2, Sdhb, Clta, Ldhal1, Gabarap, Pllp, LOC690109, Dynll2, Cltc, Rps19, Zfp354a, Slc27a2, Rhoc,
Pdk2, Pttg1ip, Atp6v0b, Nop53, Cdc42bpb, Ethe1, Gucy1b2, Auh, Calb1, Proc, Rack1, Ggh, Rpl10a, Selenop, Cryab, Slc44a4, Pacsin2, Mgp, Tns1, Bsg, Grhpr, Adamts1, Cxcl10, Tagln2, Slc20a1,
Suclg1, Olfml1, Cotl1, Psmd2, Slc6a8, Mmp11, Ccn2, Tmed2, Retreg1, Sult1c2a, Psma1, Tfam, Atp5mc3, Slc7a7, Kdelr1, Rps11, Cipc, Csrp1, Spag9, Glmp, Eif3h, Psmd6, Hadh, Dpp4, Swi5,
Ctdsp1, Tmem51, Klf6, Cops4, Igfbp3, Slc6a18, Cycs, Nr1d2, Pcdh19, Arf4, Cldn3, Mgll, Tmem252, Pklr, Plpp3, RGD1563521, Calm3, Fbp1, Dusp7, Hdip1, Cyp2e1, Ftcd, Ltap1, Ctsl, H1f0,
Abcb6, Decr1, Ndfip1, Eif2s1, Hand1, RGD1564906, Plau, Ung, Odc1, Gsta2, Cox7b, Sephs1, Tgm2, Rab11fip3, Peds1, Glul, Hsd11b2, Plac8, Cdc42, Cxcl11, Slc3a2, Dpp7, Dohh, Hspe1, Crtap,
Folr1, Tsc22d1, Rpl10, Mrpl43, Entpd2, Per1, Dmgdh, Mpp1, Rfk, Cltrn, Mapk6, Rpl12, Prss8, Mif, Bhlhe40, Rbis, Rps20, Ranbp1, Gatm, Atp5f1c, Nlrp6, Hprt1, Pacc1, Sft2d1, Comt,
Litaf, Hspa5, Nudt16l1, Nherf1, Pxmp4, Rpsa, Lcn2, Etnk1, Tpp1, Slc3a1, Gnb1, Nrep, Sult1a1, Cubn, Hao2, Adh1c, Pcbp1, Chd1l, Gclm, Rpl6, Klk1b3, Slc25a30, Plekhb2, Slc22a12, Ripk4,
Mgst1, Igsf11, Vmp1, Dnajb9, Rin2, Anxa1, Ctsd, Txnip, Gstm1, Gsta3, Cstb, Ak2, Plat, Camk2n1, Cops9, Mrpl41, Tst, Src, Ddr1, Arl1, Rab5if, Cdv3l1, Slco1a8, Picalm, Psma5, Tnfrsf12a,
Nr1h4, Slc25a4, Use1, Lrp2, Sdhd, Emc3, Abhd17c, Ube2j2, Slc22a19, Ube2e2, Uso1, Slc37a4, LOC103690178, Dram2, Srsf5, Fahd1, Fzd5, Enpep, Tpt1, Nfe2l2, Acaa1b, Ddi2, Zfhx4

Down-regulated or lower (301):
Abhd14a Abi1 Acaa2 Acy1 Acyp1 Adora3 Agrn Agxt2 Aif1 Aifm1 Akr7a3 Alcam Aldh3a2 Amacr Anapc5 Ankrd10 Anp32a Anp32e Anpep Anxa5 Apcs Apoo Araf Arl2bp Aspa
Atp5f1a Atp5mc1 Atp5mf Atrnl1 Banf1 Bdh2 Bend5 Bkgd Bmal1 C13h1orf116 C1qbp C1qc Calm2 Calml4 Canx Cavin3 Ccdc47 Ccdc80 Ccng1 Cd74 Cdip1 Cdkn2c Cela1 Ces1e Cfl1
Chchd3 Chst10 Cisd2 Clcnka Clp1 Cmbl Cmc1 Cndp1 Cnn3 Cnot8 Coa5 Col4a1 Col6a3 Copz1 Coq7 Cox19 Cox5a Cpeb4 Crat Crb3 Crocc Crym Ctsh Ctss Cul3
Cuta Cxcl12 Cxxc5 Cyb5a Dao Dcxr Ddc Ddit4l Defb1 Depp1 Dlat Dnpep Dock8 Dus1l Echdc1 Echdc2 Egf Eln Entpd4 Epcam Ephx1 Ephx2 Ermp1 Esd Espn
Fads1 Fbln5 Fcgr3a Fos Fst Fxyd2 G6pc1 Gal Gbe1 Gc Gclc Glb1 Gldc Glod5 Gng13 Gpm6a Gpx3 Gstp1 Gstt3 Guk1 Haao Hmga2 Hmgb2 Hmgn3 Hnrnpm
Hrg Iah1 Id2 Igfbp5 Immt Inhbe Inmt Ints13 Irf2bpl Isyna1 Itm2c Itpa Kank1 Kat2b Kcna2 Kiaa1191 Kifc1 Pnp Kmt2b Lamp1 Lhpp LOC100910973 Ltbp4 Lypla1 Lyz2
Macrod1 Macroh2a1 Map4k3 Marcks Mavs Mcrip2 Mdh2 Mesd Mgat3 Mgat4b Micos10 Mpc1 Mpst Mrfap1 Mrpl17 Mrpl28 Mrps12 Mrps16 Mrps7 Msantd4 Msl2 Msmo1 Msrb1 Mtarc2 Mxd4
Nap1l4 Ndrg1 Ndufa10l1 Ndufa3 Ndufa5 Ndufaf8 Ndufb10 Ndufb11 Ndufb8 Ndufs7 Nid2 Nipsnap1 Nit1 Nlgn2 Nme2 Nnt Notch2 Nptxr Nr2f2 Ntmt1 Ola1 Pabir1 Pah Pbld1 Pcca
Pcolce Pecr Pfdn5 Phb2 Pitpnb Pmpca Pmvk Pnrc2 Popdc2 Ppp1r1a Ppp1r1b Ppp2ca Prc1 Prdx1 Prdx2 Prlr Prodh2 Prp2 Prph Psat1 Psme1 Rab17 Rab29 Rab5a Rap1gap
Rbbp6 Rbbp7 Rbpms2 Ren Rere RGD1561181 RGD1565157 Rpl29 Rpl32 Rps17 Rps3a RT1-Da Rtl8a S100a4 Sat2 Scnm1 Sec11a Septin4 Serp1 Sert1 Sgta Skap2 Slc16a1 Slc17a5 Slc19a1
Slc22a18 Slc25a3 Slc25a45 Slc31a2 Slc45a3 Slc4a4 Slco1a1 Smad5 Snn Snw1 Sod1 Sostdc1 Sparc Spp1 Sptbn1 Srsf11 Stard7 Stmp1 Stt3b Sub1 Sumo3 Tacr1 Taldo1 Tcp1 Thnsl2
Timm13 Tmed10 Tmem256 Tmlhe Tmpo Tnc Tpcn1 Tsc22d3 Tspan3 Tubb4b Tubb5 Txn1 Tyrobp Uba2 UGT1A6 Umod Unc5a Upb1 Uqcrc2 Urod Vdac3 Vim Vps51 Wdfy1 Zfx
Zfyve21

Gene set: Fludrocortisone Acetate-125 mg/kg in CMC-Rat-Kidney-3d
